# Airways Reprogram Circulating Memory GSE118110 1

Organism: Mus musculus
Source: Enrichr library RNAseq Automatic GEO Signatures Mouse
Set type: genes differentially expressed between conditions of a GEO RNA-seq study

Up-regulated or higher (250):
0610030E20Rik, 1700109H08Rik, 2810021J22Rik, 9930012K11Rik, Aaas, Aars1, Abhd8, AC109138.1, Acrbp, Adam19, Adamtsl4, Adat1, Aen, AI467606, Aim2, Aldh18a1, Amn1, Angptl6, Anp32b, Aoc2, Apol9b, Arl4c, Armc6, Asns, Atxn2l,
Bax, Bbc3, BC025920, Bcdin3d, Bcl2, Bcor, Brat1, C87436, Ca15, Carns1, Cars1, Castor1, Cbx7, Ccng1, Cdc23, Cdk6, Cdkn2d, Cebpg, Cep68, Cfap418, Cfap53, Chrnb2, Ciart, Cish, Clic4,
Cndp2, Coasy, Col11a2, Colgalt1, Commd3, Coro2a, Cyb5r1, D630039A03Rik, D930048N14Rik, Ddit3, Dennd2d, Det1, Dnaaf10, Dnajc7, Dph2, Drc1, Dtwd1, Dtx3, Dynlt1c, Echs1, Ecm1, Eif2s2, Eif5a, Eprs1, Etfbkmt,
Exosc4, Fam133b, Fam78a, Fbxl8, Flt3l, Fndc3b, Foxred2, Gadd45g, Gars1, Gbp11, Gbp4, Gemin4, Gga1, Gid4, Gm11346, Gm12185, GM15440, Gpaa1, Gpc1, Gpr34, Gpt2, Gtpbp2, H1f0, H2ac25, H2aj,
H2bc6, Haspin, Hemk1, Herpud1, Hspa9, Iars1, Id2, Ifi47, Ifrd2, Igfbp4, Igflr1, Ikzf4, Il6ra, Inpp4b, Irf2bp2, Kcnip2, Kctd7, Klf10, Klhl20, Klhl25, Leng8, Lgals4, Lratd2, Lsm11, Lta,
Ltb, Lyrm9, Mafg, Mapkapk3, Mars1, Mbd6, Mcoln1, Mcrip1, Mettl1, Mob3a, Mov10, Mrpl23, Ms4a6c, Mthfd2, Myg1, Nars1, Nbn, Nfe2l1, Ngrn, Nhsl3, Nisch, Nmnat3, Myc, Nt5e, Oplah,
Id3, Ormdl3, Osm, Ovgp1, Paqr7, Parp11, Pcgf1, Pck2, Pcsk4, Pdcd2, Phf23, Phgdh, Phlda3, Pik3ip1, Pim2, Pkmyt1, Plp2, Poli, Polr3e, Ppp1r3f, Pprc1, Prmt7, Prpf40b, Ptdss2, Ptger2,
Lars1, Pycr1, Rad1, Rad9a, Rara, Rarg, Rcan3, Rcbtb1, Resf1, Rexo2, Rragd, Rrp1b, Sars1, Sdhaf1, Serpina3f, Serpina3g, Sft2d2, Shfl, Shmt2, Slc1a4, Slc30a4, Slc35c1, Slc38a7, Slc39a10, Slc6a9,
Slc7a1, Slc7a5, Slfn1, Slfn10, Slx1b, Smpd5, Smyd3, Acat2, Socs1, Socs2, Syt6, Tafa3, Tagap1, Tars1, Tbx6, Tepsin, Tgtp1, Thap11, Timm9, Tm7sf2, Tmem107, Tmem129, Tmem91, Tnfsf8, Tor4a,
Triap1, Trib3, Trim27, Tspan9, Ttc39b, Ttll3, Txnip, Txnrd3, U2af1l4, Unc13b, Vars1, Wars1, Wdr82, Wdr89, Xpot, Yars1, Zbtb22, Zfp1, Zfp143, Pex1, Zfp553, Zfp688, Zfp78, Zhx2, Zmym6

Down-regulated or lower (250):
Abcb1a Abcb1b Abracl Actb Actg1 Actn1 AIM1 Amd1 Arap1 Arid5a Arl5b Arpc1b Arpc3 Arpc5 Arrdc3 Atg101 Atp10d Atp2a3 Baiap3 Bambi BC031181 Bcl2a1b Bcl2a1d Bcl6 Bhlhe40
Btg1 Btg2 Calm1 Calm2 Capzb Ccl5 Ccr2 Ccr5 Cd160 Cd2 Cd27 Cd28 Cd5 Cd52 Cd7 Cd96 Cdc25b Cdc37 Cenpa Cfl1 Chchd2 Chd7 Cldnd1 Clk1 Cnn2
Coq10b CR936839.1 Crem Crlf3 Crot Cst3 Cst7 Ctla4 Ctsa Ctsc Cxcr4 Cyria Cytip D16Ertd472e Dazap2 Dbf4 Dgat1 Dipk1a Dnaja1 Dnajb4 Dnajb9 Dock2 Dok2 Dpp4 Dtx1
Dusp1 Dusp10 Dusp5 Emb Epsti1 Errfi1 Ets1 Evi2a Fam107b Fam53c Fasl Fbxo34 Flna Fos Fosl2 Fth1 Gabpb1 Gapdh Gch1 Gem Gimap6 Gm2a Gmfg Gna15 Gnptab
Gpr132 Gpr171 Gpr18 Gpr183 Gramd2b Gtf2i Gzmb H2az1 Hbp1 Hcls1 Hmgb2 Hmgcr Hmgn2 Hopx Hsd11b1 Hsp90aa1 Hsp90ab1 Hspa1a Hspa1b Hspa5 Hspa8 Hsph1 Icos Ier2 Ifnar1
Il21r Il2rb Il2rg Il4ra Inpp1 Irf7 Isg15 Isy1 Itgal Itgb2 Junb Kctd12 Lamb3 Lgals3bp Lime1 Litaf Lsp1 Mafk Malt1 Map1lc3b Me2 Mideas Msn Mxd1 Mylip
Naaa Nabp1 Ndel1 Nfkbid Nod1 Nr4a1 Nr4a2 Odc1 Oser1 P2ry10 Pdcd1 Pde2a Pde4b Pde4d Pdia3 Pik3ap1 Pik3r1 Pja1 Plcxd2 Plek Plk3 Pnrc1 Polg2 Rpa2 Ppp1r15a
Prdm1 Prdx6 Prf1 Prr13 Ptpn22 Rap1gap2 Rasgrp2 Rbm14 Rbm4b Rel Rflnb Rgcc Rgs1 Rgs2 Rhog Ripor2 Rnf125 Rnf138 Rnf145 Rora Rrad Selplg Sla Septin1 Serpinb6b
Serpinb9 Sgk1 Sh2d2a Sh3bgrl Sh3kbp1 Sidt1 Sik1 Slamf7 Slc16a6 Slc28a2 Xdh Spata13 Spty2d1 Srgn Sri St8sia4 Stim1 Stk17b Stx5a Sub1 Tbx21 Tcp11l2 Tgif1 Tgoln1 Tigit
Tinf2 Tiparp Tln1 Tnfaip3 Tnfrsf1b Tob1 Tob2 Tor1aip2 Tpm4 Trp53inp2 Tuba1a Tuba4a Tubb2a Ubald1 Ubb Ubc Ucp2 Vgll4 Vps37b Wsb1 Zbtb21 Zc3hav1 Zfand2a Zfp36l1 Zyx

Study: GSE118110
